# CPC006 MCF7 6H-cyclosporine-10.0

Organism: Homo sapiens
Source: Enrichr library LINCS L1000 Chem Pert
Set type: genes differentially expressed after treatment with a drug or compound
Resource: https://clue.io/

Up-regulated or higher (61):
MCOLN1, BUB1, DHX9, TRIM2, CCL25, TBC1D13, CBLL1, DPM2, CREB1, CFAP410, HNRNPA3, B9D2, BTNL2, ITGB6, CCDC144A, EDA, CLIC4, CHST5, CZIB, HCRTR2, HBB, ALDH3B1, ADCYAP1, ATP11B, TRIM13,
CFLAR, CPNE6, TMEM39B, ADH5, EIF3M, ACP2, NOTCH1, GRID2, SMNDC1, CFH, CD24, EFNB1, PLS1, ASRGL1, DGLUCY, CCDC91, CDKL1, SSBP2, PRKAG2, FOXE1, CEP76, CLCNKB, FDFT1, EPN2, C5,
CCR1, ZNF132, ACP1, CALM1, TRMO, HDAC1, DOCK6, APOL5, APOL3, FSCN1, ITGB5

Down-regulated or lower (24):
ACTL8, ANO2, ARHGAP19, ARHGAP22, ATP2B1, ATP6V0A1, ATRX, BTD, CCDC33, CNMD, COL11A2, HOXB8, JPT2, LAMP5, LINC01565, NOSIP, NPEPL1, REEP4, RPA1, RREB1, WASHC3, ZNF821, ZNF862, ZSCAN2
